# Cell-essential genes in CFPAC-1

Organism: Homo sapiens
Source: BioGRID ORCS
Library: Avana (CRISPRn, knockout, Cas9)
Format: Pool, negative selection
Genes scored: 17670
Analysis: CERES
Hit criterion: Score.2 (FDR) < 0.05
Study: Meyers RM (2017), PMID 29083409

To identify gene hits at an FDR < 0.05, ORCS estimated FDRs for the CERES Avana dataset using customized gold-standard positive and negative sets of genes. The custom positive set included genes essential in at least 90% of cell lines in both the CERES Avana dataset (PMID:29083409) and the 10 lines included in Bertomeu et al. (PMID:29038160). The custom negative set included genes essential in zero cell lines from one of the two datasets and in <=10% of the other dataset.

Hits (2061):
RAN PSMD14 POLR2L RPL12 SS18L2 WEE1 PSMA6 PSMB3 PSMA3 PSMA1 YRDC PSMD7 SNRPD1 BUB3 RPS11 AIRIM MYC DYNLRB1 GINS2 RPS20 TBC1D3C CCT3 PHF5A RPL37 PAFAH1B1
COPB1 FARSB RRM2 ATP6V1B2 SPC24 DDB1 POLR2I EEF2 PRPF8 UTP4 KPNB1 SNRNP200 RACK1 RNGTT RPL23 ETF1 CDC123 YARS1 SMU1 UTP15 POLR1C PRPF19 WDR43 SARS1 ANKLE2
XAB2 SF3A1 PSMB4 TRMT112 CDK1 MAK16 LSM2 NCBP2 TXNL4A PCNA HNRNPK SF3B5 VCP PUF60 NDC80 RPL4 VPS25 SNRPF CHAF1B KIF11 DBR1 LUC7L3 POLD3 FAU RPL9
RPL10A MASTL KIF18A ATP6V0C SF1 MMS22L NIP7 XPO1 RUVBL1 RPS9 POLR3A WDR18 DPAGT1 DONSON RPS13 PSMA2 RFC3 SFPQ CDCA8 EIF3G PSMA7 SRSF2 PLK1 RBM22 POLR2A
CDC16 ANAPC11 SF3A2 ESPL1 EIF2S1 TCP1 CHMP6 RRM1 TRNT1 PRELID1 POLR2J NARS1 SOD1 NUP93 TUBB SBDS ECT2 POLR2B PDRG1 ATP1A1 SNRPB TARS1 TOP2A PPWD1 NOP2
NUP43 NEDD1 NCAPG MED30 PSMG2 POLR3B ATP6V1F PMPCA DTYMK SMC2 PELP1 COPB2 CRKL KARS1 DDX56 CDK7 BIRC5 LTO1 TXN RPS15A GINS1 COPA ALG11 SNRPE MTBP
RPS16 POLR2E AARS1 PPP1R12A PSMD6 NUDT21 METTL16 CCT4 ZMAT2 CENPW POLR3H EIF3A POLR3K DHX33 ATP6V1G1 RPL18 EIF3E RPS6 CDC27 DNAJC17 RPS29 RPL11 RPL14 SUPT6H TRRAP
DHX37 CDC45 MED11 GPN1 SCAP RPL24 SPOUT1 POP5 LRR1 NACA CHMP2A WBP11 PSMD13 RPA1 RPL7 CHEK1 RPL27A TSR1 EXOSC8 GEMIN5 DUT COPS5 PSMB6 CPSF4 SAE1
SRSF7 SSU72 PSMD4 RAE1 SF3B3 VHL CIAO3 BUD31 SNRPD2 INTS9 RCC1 CLNS1A SNAPC3 UBL5 ELP5 TUBGCP2 DDX49 NUF2 SNAPC1 MED8 HEATR1 DTL SF3B4 RPL32 NOP58
NELFB RPL8 CENPN NFS1 GUK1 TAF6 ATP6V1A TBC1D3H HAUS1 PCBP2 SEC13 ARL2 H3C15 HDAC3 GTF2B RFC2 RPS28 RPLP2 TAMM41 DDX55 CDC20 PSMB5 EIF1AD NEDD8 SDE2
INTS11 RPL26 SEH1L MAD2L2 RPL27 SAP30BP POLR2C PFDN2 MCM5 RPL5 PPP2R1A WDR82 CDC23 SYS1 RPAIN CDC5L COPS6 ZPR1 QARS1 POLR2D CPSF1 PWP2 SRBD1 PYROXD1 U2AF2
SNU13 ELOB GPN2 SUPT5H EIF4A1 SF3B1 SLU7 NSF NOC3L NIFK URB1 FCF1 RMP64 THOC1 WDR12 CWC22 XRCC6 UBE2M DHDDS TIMM10 PRC1 PSMA5 RSL24D1 NCBP1 HSPA9
CDK9 MDN1 USP36 MIS18A ACTL6A MARS1 CLTC ALG2 POLE AURKB EIF3M UBA2 EIF4A3 YJU2 MTREX EIF2B3 FEN1 RPL35 CKAP5 ARIH1 CENPK PSMA4 PRPF31 UBTF USPL1
RPL7A LSM8 BUB1B CFLAR TRAPPC3 WNK1 U2AF1 PRPF38A PDCD2 ADSL LONP1 SNRNP25 PCF11 RPP21 DNM2 THOC7 WDR7 RSL1D1 ELP1 ATP2A2 WDR74 RPS24 RPL19 KRAS MCM7
ZNHIT2 DDX47 RNMT RPP40 TONSL TIMELESS ELP6 RPLP0 CARS1 RNPC3 CIAO1 TBCB RBM25 SNAPC5 OSGEP RABGGTB DYNC1H1 SRSF3 TANGO6 POLE2 CHD4 HAUS5 RPL18A TOP3A POLR1A
BRIX1 PHB1 LSM7 TRIAP1 PSMG4 PSMC3 NOL6 HSPA5 PPP4C XRN2 SEC61A1 NAE1 FBL TUT1 EXOSC4 EXOSC6 SNRPA1 KIF23 GAPDH LYRM4 RPS25 COPS3 TRAPPC1 RBM8A SNRPG
COPG1 DHX8 CSNK2B DYNC1I2 SNW1 MCM2 CAPZB SAP18 DPH3 ATP6V0B MTOR RPS3 SBNO1 GGPS1 CTCF DCTN6 PRMT1 ECD GMPS DDX41 PCID2 ERH ISCU TTC27 SACM1L
CDC7 MIS18BP1 PAK1IP1 DDX10 PRIM1 GNL2 RUVBL2 ARCN1 AFG2B BUD23 PRELID3B INCENP TFRC WDR5 PCBP1 CRCP IARS1 MED4 PIK3C3 SPC25 NVL IK PSMD3 WDR75 SRP54
CHMP5 TINF2 RPL17 ELP3 YKT6 NAA15 RPP14 WDR55 UFM1 EXOSC2 NOL9 PABPC1 RIC1 DDX54 INTS3 RPL3 CPSF2 NOP56 YARS2 RAD21 HYOU1 GTF2A2 PRPF38B PPP6C RPS27A
PSMB2 NUDC RPS12 RPE CSE1L NRF1 NMD3 CNOT3 CFAP298 PSMD11 SF3A3 PDCD11 GARS1 SMC4 TOMM22 IPO9 USP5 RBBP5 NUP85 EEF1A1 EIF3B SMG1 RPL13 RPS17 ALDOA
ORC6 CHAF1A CPSF3 PGD PRPF6 CIAO2B RPAP1 EIF3CL CYCS EPRS1 EXOSC10 EIF3D NOL10 BRF2 PMPCB NDE1 CHORDC1 RRS1 NRBP1 SNAPC2 ABCE1 RPL23A MRTO4 TPI1 DHPS
AP2S1 RACGAP1 POLR2G POLA2 SSRP1 PKMYT1 SF3B2 RPA3 GRWD1 EIF3I METTL14 KRR1 EIF6 SENP6 CHCHD4 UTP20 NUS1 HSPE1 HINFP TUBG1 GTPBP4 NPLOC4 IMP4 DAD1 RRP12
SNRPC RPL31 TUBGCP3 RPA2 CSTF1 SNRNP40 WDR77 PSMG1 PRMT5 SMG6 CDC40 CLP1 RPS15 PPP1R8 PSMC5 GINS3 CACTIN NDOR1 HARS1 RPS19 PPAN AFG3L2 TAF1C CHERP RAB6A
MED1 TTK RBM39 FOXD4 CCND1 ZNF830 STRAP RBM14 SLC39A7 PRPF4 MNAT1 MIOS NXF1 ISY1 INTS4 NAT10 NUP205 MRPL21 FNTB CNIH4 IPO7 RPS14 EIF5 NUP98 COPZ1
PHB2 TBCA RPF2 KAT8 SMC3 BCLAF1 POLR3F SMN2 POLD1 SMG5 COPS4 UBE2N CDIPT CDC42 NOP16 ILF3 NUP133 VPS4A UBA3 TYMS BOP1 WDR3 SNRPD3 GTF3A SHQ1
TOMM40 GEMIN6 BYSL TRAIP NUTF2 ATP6V1E1 NPEPPS COG3 TSG101 NLE1 TLN1 UBE2I WDHD1 HAUS6 RPL36 LETM1 NAA50 SNRNP70 GTF3C6 PPIL1 ELL SUGP1 HNF1B PMF1 IMP3
COPE UPF2 CDC37 RPP30 PPA1 ANKRD20A2P PAM16 ANAPC2 EIF5A CRNKL1 ACTR2 H2BC11 GINS4 CTDP1 PSMC6 ZCRB1 TNPO3 SUPV3L1 GMPPB TICRR SNRNP27 MCM6 GPN3 CUL2 ZMAT5
NAA35 AQP7 RABGGTA UPF1 POLR2K CCT2 OIP5 CCNA2 CEP43 SGO1 PFDN6 MMS19 GSPT1 SRSF1 TEX10 RTCB MBTPS1 IPO11 TOE1 VPS41 ILF2 FDXR SYMPK NOP10 TOPBP1
RPL37A UFD1 BRD4 MTPAP HSPD1 AP2M1 HNRNPC TAF7 VARS1 DHX15 SDHB GTF2E1 PKM SRP14 SNF8 LSM3 PPP1R2 RFC5 NOP14 AURKA BMS1 POLR1B TERF2 PRPF40A IARS2
ATF4 PRPF3 TRAPPC4 TARS2 PPP2CA URI1 COPS8 AHCTF1 CENATAC PAXBP1 TBCD PSMB7 RPN1 BORA CCNH METAP1 RRP7A RPS2 RPL38 PDAP1 CYC1 TELO2 MED17 ATR ALG1
RBMXL1 WTAP VMA22 NSA2 MVK PTPA PWP1 TRIT1 ACTR8 RPS18 RPS3A RANGAP1 PRKRA NAPA SRRM1 TMA16 VIRMA DCTN5 PPP1R10 PSMC2 SNRNP35 PSMD1 MCM4 DCLRE1B ARMC7
SART3 ROMO1 TRAPPC8 TTI2 RRN3 EIF3H CDT1 LSG1 EXOSC5 ST20-MTHFS SMARCB1 UTP3 AFG2A DARS1 RFT1 ALG14 DDX23 MED22 KTI12 EFTUD2 NOC4L ESF1 TARDBP FARSA ERCC2
PI4KA RPS23 TOMM20 CIAPIN1 HNRNPL IPO13 CSTF3 XPO5 ANAPC4 CUL1 RBBP6 ANKRD49 CDC6 POLR1F THAP1 HJURP OR4F4 GRPEL1 CTR9 CMTR1 ZNG1B NUP214 RGPD6 RPL15 KANSL3
TIMM44 SCFD1 UQCRC2 SLC7A6OS MED9 DDX42 SNAPC4 POLR2F YJU2B UBAP1 EP400 SKA3 TSEN54 NDUFS5 RPL34 SRP72 BANF1 SUPT16H CCDC174 METTL3 KRABD5 MSTO1 KRI1 GCN1 PSMB1
MRPL33 FDPS EFL1 CINP PSMG3 TTI1 INTS10 ELP2 WARS1 EWSR1 RPS5 RBBP4 NSMCE1 BANP VPS28 MRPS23 POLR2H URM1 ZC3H8 MPHOSPH10 VPS51 MARS2 TMED7 INTS1 DDX18
XRN1 MAD2L1 GTF2H1 GET3 U2SURP LRRC37A3 RNPS1 ZBTB11 IMPDH2 POLR1E HNRNPH1 SDHD NMT1 RPL28 DIS3 RPSA MAT2A RBBP8 PRRC2A TXNL4B FLII TRAPPC11 NCAPD3 DDX51 UBA5
RAD17 BCAR1 GPS1 MRPS21 EXOSC7 PSMD2 NOB1 PTK2 PGS1 DNAAF10 NUP88 GEMIN4 CHMP7 PPIL4 MRPL10 RPLP1 GTF2H4 TPT1 EMC3 EIF3F VPS18 TTC4 LCMT1 ANAPC1 PLK4
RPS8 VRK1 LTV1 RAC1 DDOST CCDC86 CHMP1A EIF2B2 RAD51 AHCY EEF2KMT NAPG MCM3 HMGCS1 SURF6 DMAP1 GTF2E2 RRP15 EIF4E CDCA5 ELAC2 NPAT MED26 NCAPD2 MOCS3
ATP6V1C1 NDUFAB1 RBM28 SASS6 PNPT1 UBR5 CTU2 SDHC UBR4 PSMD12 STX5 RBM19 INTS14 WDR24 KRTAP4-2 ACTR6 SUMO2 KIN TAF2 VPS13D SRSF11 THOC3 TSPYL5 EFR3A SRP68
FIP1L1 CCT8 AGAP6 ATRIP TIMM13 EXOSC3 NUBP2 PTPN23 FBXO5 FAM86B1 TSEN2 SDHA FAF2 MAGOH TUBGCP4 CCT5 CEP192 RIOK1 SCD EBNA1BP2 AK6 TBC1D3B RPTOR COX7C TBCC
PELO YEATS2 PPP2R3C POLR3E MED6 NR2C2AP TRAPPC5 SPATA31A6 DCTN3 VPS33A MIS12 BRF1 SART1 PGAM1 NUP160 GRB2 POLR1H GJA3 CNOT1 PPP1R11 HNRNPM LENG8 TGS1 COPS2 AQR
RPN2 CDK11A MFAP1 RMI1 ZNHIT3 LSM11 SUGT1 ILK CTNNBL1 TMED2 HGS C19orf53 USP37 MED21 H3C13 NRDE2 RAD9A PREB ZNF676 NCKAP1 INTS5 OGDH RTF2 GOSR2 RPS27
NDC1 MRPL45 PES1 DICER1 GNL3 ATP6V1D TBL3 CDK2 NUP155 RARS2 RBM17 DSN1 HIRA TPR MCM3AP TFIP11 UFL1 TRAF2 UXS1 ENO1 MVD RFK EIF1 COASY PPP1R7
H2BC13 EIF2B1 GTF2F2 GOLGA6A GNB1L COQ4 MYBBP1A LSM6 TUBGCP5 SF3B6 DHFR SNIP1 SMNDC1 NCAPH2 DNAJA3 CEBPZ LSM5 XRCC5 INTS15 VMP1 NUP62 METTL1 ESS2 ZNF492 CCAR1
COA7 NUP107 NHP2 MIMS1 THOC5 ANAPC5 POP1 DDX5 FXN EIF4G2 RRP1 UTP18 NOL11 NDUFB6 HAUS4 TAF5 INTS7 PAF1 MRPL18 STRIP1 UBC AAMP LARS1 NUCB1 POLR3C
RGP1 CTPS1 MRPS22 FOSL1 SON SRP9 GFER ACSL3 ORC4 ACACA SEC61G UTP23 TOP1 CCT6A RPAP2 ATP5F1B DDX11 HSPE1-MOB4 ZNF559 TKT MED18 ZNF253 STIL MRPL16 HMGCR
CCNK DDX6 SPDL1 UBA52 PHAX UBE2L3 ATP6V1H SPRTN CDC73 RPL6 GLE1 VAC14 PABPN1 WDR73 SDHAF2 RPAP3 PLRG1 SYF2 MRPL49 FMC1-LUC7L2 HNRNPU NCAPG2 RIOK2 HSD17B12 RCL1
VPS4B LSM4 NPM1 CHMP4B ARPC4 SLC35B1 NCAPH ZNF217 TMEM258 BAP1 NFYC ZNG1C CRLS1 SREBF1 CENPA NDUFA8 POTEG ADAT2 DDX27 BCAS2 AKIRIN2 NELFA SEC16A NOL8 MRPL43
AASDHPPT PFDN1 USP8 COA6 KRT10 NOL12 TUBB8 TAF10 TRA2B VMA12 DCTN2 PPIE CMPK1 METAP2 ASNS INTS8 COX6C PPY ACTB TAF8 ARGLU1 ZBTB35 PSMD8 REV3L DNAJC11
BDP1 KAT5 PPP1CB POLR3D SLC2A1 ERBB2 RBM48 UQCRH EMC7 JAZF1 DDX24 WDR70 COX17 C9orf78 729574 WDR33 CENPC MRPL27 NUBP1 NAA25 KLC2 PLA2G10 PDPK1 TAF1B GBF1
ANAPC15 RPF1 ACTR1A NFYB CFAP97D1 GTF2H2C HSP90B1 OR1D2 PPM1E UQCRC1 DOHH COX19 KLHL11 TSEN34 SPCS2 PSMC1 BRCA1 PAICS PSMC4 DR1 ANAPC13 INTS13 TBC1D3F GTF3C5 QRSL1
NDUFA11 DDX20 HYPK DNM1L ZRANB2 ATP5MF FASN OSTC YPEL5 IFITM3 CDK6 GSDMA NAA20 FZD5 SKP1 PTPMT1 PGM3 TPRKB H2AC12 EMC1 DDX52 EIF2B4 RPS7 RPL17-C18orf32 CEP131
PTCD3 NBAS IFITM2 PNKP GFM1 SMARCE1 UQCRFS1 ZNF207 EPN3 PPME1 AHCYL1 SETD2 ANKRD11 LIMS1 GOLGA8K TMSB10 ZWINT FAM25G NHLRC2 MRPL38 EARS2 RTTN INTS6 TIPIN TTC1
SPCS3 E4F1 NOL7 PRDM10 CBX1 MICOS10 HAMP MARCHF5 SFSWAP DNAJC9 MLST8 NOP9 WWTR1 PPP1R15B TICAM2 MRPS7 GALP RPP38 SRSF10 POLD2 NDUFB10 PFAS NOP53 ORC3 EEF1B2
ATP5F1D MRPL4 ABCF1 ITGB1 LCE1C RBM15 HAP1 NUP35 MTG2 ING3 TPX2 MAU2 RAB10 KRTAP5-7 STAT5A DYNLL1 NDUFB3 OR1J1 ICE1 TRMT5 PARS2 MRPS35 MBTD1 RUMY2 NSMCE3
SERBP1 TUBE1 SOD2 PDCD6 ZNF574 PTDSS1 SMC6 SEC61B MED7 SDAD1 COG4 YAE1 ALG1L1P EXOC3 THAP12 ATIC SMC5 MRPL34 ADAR OR5K2 RBAK-RBAKDN GTF2H3 CYFIP1 NDUFS1 ISG20L2
ANLN SKA1 MCMBP SEM1 MRPL12 TIMM23 BUB1 MRPS11 CAB39 TEAD1 CENPT HARS2 GFPT1 UBE2H NUCLEOLIN KIF20A NOPCHAP1 SKIC8 NKAPD1 H2AC20 LAMTOR3 PYM1 COQ6 SRFBP1 EEF1G
H2BC6 ALDH18A1 H2BC4 ORC5 UBE2D3 PPARGC1B ADAT3 KIF14 OTOP1 PXN DNAJC8 NDUFB9 H2AC4 MRPL53 RPL36AL MYO1H NUDCD3 WDR25 ITGA3 POP4 CENPH TIMM9 MRPL15 LST1 HAUS3
UTP11 DOCK5 KATNB1 KNL1 NFRKB SOX9 H2AX EPOP ZFP69B BARD1 RNF4 DDX59 KRTAP4-7 PNO1 BCS1L NUDT4 BRCA2 UBXN4 SEC63 HMGN2 DCPS RFC4 GPR179 MRPL57 SLC25A3
CTBP2 CCDC59 MEX3A DHX36 POLRMT AMD1 ZNF407 NUP54 LAMTOR2 VPS37A URB2 KCMF1 THG1L RANBP1 MRE11 DAP3 CBLL1 ARFRP1 MRPL14 CNN2 PMVK YEATS4 EIF4B COQ7 CFAP20
ACTG1 PCYT1A SPTLC1 RTRAF CCNB1 PSME1 LSM10 MZT1 RCOR1 INS GTF3C2 SLC25A26 TUBA1C MSL1 TSFM ANAPC10 PPIA HAUS8 ORC1 RPIA GNPNAT1 SMG8 RPS21 GLMN TADA3
RNF20 CHCHD1 CSDE1 PTPN1 GTF3C4 CRIPTO PARD6B HMGB1 FNTA ELOA3BP PFN1 ZNF284 CSNK1A1 RCC1L XRCC3 EIF2B5 OR8D1 RNASEH2C MRPL39 SETD1A RPL7L1 TSC22D2 ZSCAN20 FIG4 PEX1
AARS2 WDR26 RNF8 EIF4G1 STX18 PPRC1 KANSL2 POP7 ZW10 SETDB1 KMT2D NSMCE2 UBE2Z H2AC13 COG2 FNBP4 H2BC14 MEPCE CLASRP NDUFB8 CWF19L2 ZNF236 OR2T3 DDX1 DLG1
NPIPA1 ADAM11 STUB1 TP53RK MOG NDUFS3 KRT16 RPL29 ACTR10 NOTCH2NLA SIGLEC14 TEAD3 BRAT1 FAM32A ALYREF SRCAP IPPK MRPS14 ACIN1 RANBP2 COX15 HSPA14 P3H4 NSL1 RNF168
NDUFS8 RTF1 ZNF816-ZNF321P PC CLK2 ICE2 OPA1 PIK3R4 MBD3L2 GPI GTF3C1 PPAT HECTD1 TUBGCP6 CARM1 MYH9 CPNE7 RSRC2 GMNN NDUFA2 FH MRPS34 NUP153 RRAGC RAD51C
MRPL55 ZCCHC9 TEDC1 ATXN7L3 MEIOC MRPS16 PPIH UTP6 NDUFAF7 MRPS6 SARNP HOXC10 OR4F21 TCOF1 CPOX RRP9 CNOT9 YTHDC1 AGAP5 EAF1 DPH1 RNASEH2A FOXD4L6 WDR46 TBCE
NBPF11 VEZT POU5F1B SARS2 VARS2 AATF FERMT2 ARL4D TMUB2 RIF1 TFAM BHMT2 GTF2F1 ZBTB17 DHODH CYLD NBPF3 GPATCH1 MIEN1 TIMCC ZNF442 LRRC3C CFL1 CS UBQLN4
RNF14 INTS2 SRPRB ODR4 FKBP10 RASSF8 MRPL41 NDUFB4 LRPPRC PPAN-P2RY11 DIMT1 COX5B MTRNR2L8 ATP5ME DNAJB6 MRGBP RPS19BP1 OR7A17 OR7A10 RAD51D RPRD1B SLC22A25 PET117 DLG5 XYLT2
CPSF6 MED20 TIMM29 RARS1 MRPL13 RHEB GEMIN7 RHOQ EXOC4 OR4D9 DET1 CHTF8 ZNG1E SRP19 UTP25 USE1 TLK2 NELFCD PRKRIP1 KRTAP5-9 ATP5F1E GTF2H2 CHTOP WDR59 UQCRB
FKBP3 CAND1 NUP58 TEDC2 BCL2L1 PITRM1 NDUFA9 TEX2 IPO5 CTU1 ZFP36L1 NDUFS2 MRPS5 KDM2A KRTAP4-3 MED25 INO80 CTAGE9 SULT1E1 TPP2 ARGFX SPDYE1 DPM2 TM7SF2 CAPRIN1
RPL30 OR7D4 NDUFA6 SRSF6 MPP3 TFB2M AAAS MRPS12 DDX19B MFN2 HLA-C USP39 LAMTOR4 TTF2 WBP1L NSUN4 CYP2A13 MICOS13 NGLY1 DHX16 ELOC DDI2 CHMP3 COX5A TERF1
CUL3 EXOC5 TEN1 SUPT4H1 NDUFAF8 UNC50 BTF3L4 TAF1D GOLGA8R FASTKD5 SINHCAF CFD E2F6 GGTLC2 NDUFC2 DERL2 GTF2A1 DDA1 PGP NOC2L GLRX5 LINC03124 SLC35G6 YBX1 BRK1
PDCD5 NUMA1 MRPS25 ARRB1 PKN2 C1D LIAS TRNAU1AP MARK2 FTSJ3 PIAS1 DDX21 UROD FGF10 LARP1 PPIL2 RTEL1 ITGB7 LARP4 MAX DPH6 SLC25A10 NOM1 FOXRED1 KRT31
ACTR1B EPC2 RINT1 UMPS STRN SPRING1 CPAMD8 ARHGEF7 PISD SRRM2 COG1 SNRNP48 DOLK SPDYE2 NDUFB7 WDR83 RABIF VEZF1 SEPHS2 KRTAP4-8 ELP4 JUP PALB2 BRPF1 ATP5F1C
MRPS18B OR2T5 ZNF468 DNTTIP2 GAK INTS12 PNISR DCTN4 MRPL54 ZFP90 SNUPN ACHE PMM2 CLSPN ALG8 ISCA2 KCNC3 MRPL28 UNC45A BNIP1 MRPL17 KRT6A ARF4 PPP6R3 MLX
ASF1B TUBA1B USP10 XRCC2 VPS36 COX6B1 RBM42 SCAF1 IYD C3orf38 NASP CMKLR1 PIK3CA ABCD4 CDCA3 ZPBP2 STARD7 DNMT1 EPC1 LIN52 ZNF763 OBP2A RPRD2 SRPRA CFDP1
ZNF728 KMT2B ARPC3 NDUFV2 IL12RB2 COX10 EXOC7 LSP1 MRPS18A PCNX3 DDX46 SRF ALG9 CYB5R4 CBLN1 KIF18B GEMIN2 UCHL5 HEMK2 KIF22 LARS2 LTB4R2 SRRT LINC02875 RNF5
ETFB ARID2 ZC3H18 POGZ PHF12 IRF2BP2 OR11H1 MED29 CIT TCERG1 CYP4F11 PGAP3 DHFR2 COG8 FBXO47 DHX9 MKNK1 C1QTNF4 WDR36 HROB VTA1 CARS2 GET1 CCNL1 ELAVL1
PDE4DIP PPP4R2 RDM1 UBALD1 MRPL35 H2BC15 CAP1 MYADM ATP10B UBA6 GATAD2A MTRNR2L1 FARS2 CLPS FUBP1 OR8A1 KDSR ARF1 GSDMB NDUFAF3 MRPL23 TRIM49C ZFAND5 MRPL32 AURKAIP1
SNRPA KDM8 OGFR PARN PRORP COP1 EXOSC1 CYP4F2 RSAD1 IDH3A ZNF687 NDUFA10 FGFR1OP2 MRPL22 HSCB ACLY POT1 TIMM17A CWC27 TUBB4A FECH PTAR1 MRPL50 PNN PDCD6IP
CCDC137 C17orf58 UFSP2 MED31 SLC7A5 CACNB3 H2BC3 NBEAL1 RELA HOXD13 DPY19L2 EIF2AK4 IDI2 IFT70A POLR1G TM2D2 PEX6 MAST3 SDC1 OR7G2 EXOC8 UAP1 LRRC37B CWC25 TACC3
ZBTB3 COQ5 MRPS27 SAMM50 SMUG1 KMT2A FLVCR2 BTBD9 OR2M3 FBXO11 WNK4 SETD5 PARVA ERP44 KRT18 STON1-GTF2A1L DROSHA MRPL9 SCPEP1 DNLZ NAGLU TMED8 OR2T4 PSG8 ZC3H10
PPP1CA ASB16 GPX4 MAP3K11 TUBD1 ZNF254 SRC TMX2 VPS35 TUBA1A JMJD6

Cells: CFPAC-1 (Pancreatic Ductal Adenocarcinoma Cell Line)
Setup: Timecourse, 21 Days
Phenotype: cell proliferation
